# DGUOK

Organism: Homo sapiens
Source: CM4AI KOLF21J CRISPRi Gene Perturbation Atlas, Harmonizome

Up-regulated genes (214):
ABCC11, ACE2, ACSS2, ADAMTSL5, ADRA1B, ALDH3A1, ALOX15, ANKRD2, ANKRD33, APOBEC3A, APOL6, ARHGAP20, ARID3C, ARL14EPL, ARMCX4, ASB9, ASCL5, ASPDH, ATE1, ATP1A3, B3GALT2, BCL2L11, BEST1, BHMT2, BMP3,
BRICD5, BSPH1, C17orf113, C1orf87, C5orf46, C5orf52, CAMLG, CARD18, CATSPER1, CCDC116, CCDC27, CDA, CDH17, CFAP74, CHAC1, CHAT, CHIT1, CHMP4B, CHRND, CIBAR2, CLDN34, CLRN2, CNIH1, CNTN6, COX7B,
CPSF4L, CSTL1, CTSO, CXCL16, CYP3A4, DHRS9, DHX36, DSG1, EIF2AK2, EIF2S3B, EIF4E1B, EPOP, ESRRA, FAM240C, FAM25A, FAM81B, FCER1G, FKBP6, FOXC1, FOXM1, FPR2, FUT6, GALR3, GATA1, GATA2,
GIPC3, GLS2, GNRHR, GOLGA6B, GOLGA7, GP1BB, GPR151, GPR21, GPR52, GPRC5A, GRIN3A, H2BW1, H3-5, H3C14, HBG2, HES3, HGF, IFITM10, IFNE, INSL6, KCNC2, KCNE1, KCNF1, KCNK3, KLHL1,
KLRF2, KNG1, KRT17, LANCL3, LDLRAP1, LEP, LOC122455342, LONRF3, LPA, LRIT3, LTK, LY6G6D, MB, MBLAC1, MFAP5, MPIG6B, MS4A7, MYF5, MYH15, NCAPG, NCR1, NFKBIL1, NLK, NOXRED1, NPFF,
NPHS2, NPNT, NPSR1, NT5C1B, NTN5, NUTM2A, OR5P2, OSM, OTOP2, OXT, P2RX7, PAX2, PAX7, PCDHB11, PCDHGA7, PDF, PDIA2, PDZRN4, PKP3, PLA1A, PNLIPRP3, POSTN, PPP1R16A, PSD4, PSMA6,
PTGER3, RGS8, RIIAD1, RIPK3, RIPPLY2, RNF183, RPS15, SDHB, SEPTIN12, SERPINC1, SH2D7, SHCBP1L, SIGLEC9, SIRPB1, SLC22A10, SLC22A9, SLC25A28, SLC25A42, SLC39A4, SLC5A7, SLC6A13, SLC6A18, SLC7A1, SNAI1, SOAT2,
SP5, SPAM1, SPATA31G1, SPATA31H1, SPINK13, SPO11, SPRR2F, SRSF8, SST, STEAP2, STMND1, SVOP, TAPBPL, TAS1R1, TBX3, TGFB1, TLE7, TMEM203, TMEM212, TMEM40, TMOD4, TNFRSF9, TNIK, TPSD1, TSPAN19,
TSPAN8, TTC22, TYRP1, UBE2K, USP26, VAX2, WNT16, WNT8B, ZNF205, ZNF213, ZNF266, ZNF408, ZNF436, ZNF441
